LJP006 HA1E 24H-dasatinib-0.37
Homo sapiens, Enrichr library LINCS L1000 Chem Pert

Set type: genes differentially expressed after treatment with a drug or compound
Resource: https://clue.io/

Up-regulated or higher (86):
GRB7, RAB31, PSMB8, ETV1, CDKN1A, OAS2, CDKN1B, SCPEP1, EGR1, RTN3, C1S, SFRP4, SCGB2A1, SLC27A3, H2AZ2, ISG15, CPE, TMSB15A, P4HTM, EPS8, ETV5, MAN1C1, RGS2, IFI6, RSAD2,
LY6E, OAS3, COL15A1, ACTG2, IFI44, IFIT1, HSD17B2, TMT1A, SLC37A4, STC1, PBX3, ABCA1, DDX60, CHI3L1, CLEC2B, MAOB, C1R, TFPI2, CEBPD, ECH1, LGALS3BP, SERPINA1, PTP4A1, IFI44L, GLRX,
STAT1, MX1, BEX3, SLC2A3, TRIM2, DDIT4, SERPINF1, CTSK, KCNJ15, OAS1, HS2ST1, APOLD1, HERC6, ACACB, DUSP6, CAMK2N1, TMX4, HMGB3, PBX1, C1RL, NID2, ABCG1, IFIT3, AGTR1, BCL6,
GNB5, TXNIP, ALDH1A1, ASRGL1, ENOSF1, SYNE3, SPRY1, TST, TESC, PDGFD, XAF1

Down-regulated or lower (122):
SLC7A6 SCGB1A1 PDCD10 SLC4A1 IGKV1-5 SEC23A NRG1 SDC1 HMGCR GATA6 THBS1 GLIPR1 CYP51A1 PDGFA SERPINB2 ADAM12 TPM1 DHCR7 JCHAIN EAPP CLIC5 RIOX2 TUBB2A MMADHC CXCL12
CFLAR AK4 CD58 SLC2A1 ALCAM FDFT1 SMURF2 HAPLN1 EGF EDN1 CLIC3 AMIGO2 NR3C1 CD24 CCND1 TXNDC9 EIF5A IDI1 MN1 EAF2 MSMO1 ACAT2 ME1 ALB ADA
LPIN1 IGFBP3 PLAC8 POU2AF1 EIF5 TMEM45A FKBP11 GPRC5A GADD45A DBI CD59 TNS1 CALB1 IER3 ASNS MGLL L1CAM GLS SLC38A1 DNAJB9 CYB5A GNA15 ATF3 KRT6A MARCKS
TFRC RND3 CEMIP KLF7 IGHM SC5D CRIM1 UAP1 YWHAE GALNT3 PSMA6 STK26 FGFBP1 FIS1 LYZ PRSS23 MOK SERPINE1 GADD45B LSS P4HA2 IL32 NEK7 PYCR1 CCL2
LDLR S100A2 ANXA3 ARF4 PDGFC IGHD DSTN C1orf116 TPM4 NT5DC2 SEMA3C AUTS2 HMGCS1 MIR22HG SQLE TGFB2 INHBA RHOB RAB32 INSIG1 DNAJB6 HOMER2
